CPC006 NOMO1 6H-px12-30.0
Homo sapiens, Enrichr library LINCS L1000 Chem Pert

Set type: genes differentially expressed after treatment with a drug or compound
Resource: https://clue.io/

Up-regulated or higher (140):
- GCLC (glutamate-cysteine ligase catalytic subunit)
- SLC27A3 (solute carrier family 27 member 3)
- PRPF18 (pre-mRNA processing factor 18)
- DLEC1 (DLEC1 cilia and flagella associated protein)
- BTN2A2 (butyrophilin subfamily 2 member A2)
- ENSA (endosulfine alpha)
- AGO2 (argonaute RISC catalytic component 2)
- RETREG2 (reticulophagy regulator family member 2)
- EI24 (EI24 autophagy associated transmembrane protein)
- VWA7 (von Willebrand factor A domain containing 7)
- ARHGAP33 (Rho GTPase activating protein 33)
- NOS3 (nitric oxide synthase 3)
- IFT122 (intraflagellar transport 122)
- DUSP6 (dual specificity phosphatase 6)
- KDM4A (lysine demethylase 4A)
- FBXO9 (F-box protein 9)
- ADH5 (alcohol dehydrogenase 5 (class III), chi polypeptide)
- TNK2 (tyrosine kinase non receptor 2)
- EPS8 (EGFR pathway substrate 8, signaling adaptor)
- ALG12 (ALG12 alpha-1,6-mannosyltransferase)
- PHGDH (phosphoglycerate dehydrogenase)
- SYK (spleen associated tyrosine kinase)
- B4GALT4 (beta-1,4-galactosyltransferase 4)
- EMG1 (EMG1 N1-specific pseudouridine methyltransferase)
- NOSIP (nitric oxide synthase interacting protein)
- CLCNKB (chloride voltage-gated channel Kb)
- ORC1 (origin recognition complex subunit 1)
- LOX (lysyl oxidase)
- AIRIM (AFG2 interacting ribosome maturation factor)
- RARB (retinoic acid receptor beta)
- DMWD (DM1 locus, WD repeat containing)
- TBX10 (T-box transcription factor 10)
- EDEM3 (ER degradation enhancing alpha-mannosidase like protein 3)
- ASRGL1 (asparaginase and isoaspartyl peptidase 1)
- PLCE1 (phospholipase C epsilon 1)
- CCL25 (C-C motif chemokine ligand 25)
- CEP76 (centrosomal protein 76)
- FAM149B1 (family with sequence similarity 149 member B1)
- A1CF (APOBEC1 complementation factor)
- ACSBG1 (acyl-CoA synthetase bubblegum family member 1)
- NPBWR2 (neuropeptides B and W receptor 2)
- SIGLEC8 (sialic acid binding Ig like lectin 8)
- MVB12B (multivesicular body subunit 12B)
- ST3GAL6 (ST3 beta-galactoside alpha-2,3-sialyltransferase 6)
- CEP68 (centrosomal protein 68)
- RASA1 (RAS p21 protein activator 1)
- GLUL (glutamate-ammonia ligase)
- XBP1 (X-box binding protein 1)
- MAGED2 (MAGE family member D2)
- CFH (complement factor H)
- CPN2 (carboxypeptidase N subunit 2)
- CNTNAP2 (contactin associated protein 2)
- PMP22 (peripheral myelin protein 22)
- HBB (hemoglobin subunit beta)
- NR2F6 (nuclear receptor subfamily 2 group F member 6)
- CDC14B (cell division cycle 14B)
- LDOC1 (LDOC1 regulator of NFKB signaling)
- CD84 (CD84 molecule)
- HDAC6 (histone deacetylase 6)
- ABLIM1 (actin binding LIM protein 1)
- HNRNPH3 (heterogeneous nuclear ribonucleoprotein H3)
- PNLIPRP2 (pancreatic lipase related protein 2 (gene/pseudogene))
- STX1A (syntaxin 1A)
- CCL17 (C-C motif chemokine ligand 17)
- KPNB1 (karyopherin subunit beta 1)
- SMC1A (structural maintenance of chromosomes 1A)
- ACTG1 (actin gamma 1)
- COIL (coilin)
- CLDN7 (claudin 7)
- AURKA (aurora kinase A)
- SUB1 (SUB1 regulator of transcription)
- ATP6V0A1 (ATPase H+ transporting V0 subunit a1)
- GLI2 (GLI family zinc finger 2)
- AP2S1 (adaptor related protein complex 2 subunit sigma 1)
- ESR1 (estrogen receptor 1)
- PTK2B (protein tyrosine kinase 2 beta)
- NQO2 (N-ribosyldihydronicotinamide:quinone dehydrogenase 2)
- HOMER2 (homer scaffold protein 2)
- HTR5A (5-hydroxytryptamine receptor 5A)
- PKP3 (plakophilin 3)
- UBQLN2 (ubiquilin 2)
- USP22 (ubiquitin specific peptidase 22)
- DTL (denticleless E3 ubiquitin protein ligase adapter)
- AASS (aminoadipate-semialdehyde synthase)
- CHPF2 (chondroitin polymerizing factor 2)
- CARMIL1 (capping protein regulator and myosin 1 linker 1)
- DICER1 (dicer 1, ribonuclease III)
- NEMP1 (nuclear envelope integral membrane protein 1)
- DPM2 (dolichyl-phosphate mannosyltransferase subunit 2, regulatory)
- CDHR1 (cadherin related family member 1)
- CD52 (CD52 molecule)
- CCR9 (C-C motif chemokine receptor 9)
- WASHC4 (WASH complex subunit 4)
- FN1 (fibronectin 1)
- MIA2 (MIA SH3 domain ER export factor 2)
- SPICE1 (spindle and centriole associated protein 1)
- ITM2B (integral membrane protein 2B)
- CACNA1B (calcium voltage-gated channel subunit alpha1 B)
- CCND2 (cyclin D2)
- DDX28 (DEAD-box helicase 28)
- INVS (inversin)
- EPHA3 (EPH receptor A3)
- PTPRC (protein tyrosine phosphatase receptor type C)
- KCNK5 (potassium two pore domain channel subfamily K member 5)
- NAGA (alpha-N-acetylgalactosaminidase)
- EMC7 (ER membrane protein complex subunit 7)
- TBC1D1 (TBC1 domain family member 1)
- ACAA2 (acetyl-CoA acyltransferase 2)
- HIC2 (HIC ZBTB transcriptional repressor 2)
- ERLIN1 (ER lipid raft associated 1)
- VPS26C (VPS26 endosomal protein sorting factor C)
- ASGR1 (asialoglycoprotein receptor 1)
- OR2B2 (olfactory receptor family 2 subfamily B member 2)
- UBE2C (ubiquitin conjugating enzyme E2 C)
- ATF1 (activating transcription factor 1)
- ART1 (ADP-ribosyltransferase 1)
- OGFRL1 (opioid growth factor receptor like 1)
- AQP1 (aquaporin 1 (Colton blood group))
- CDC40 (cell division cycle 40)
- ARIH1 (ariadne RBR E3 ubiquitin protein ligase 1)
- CPD (carboxypeptidase D)
- KIAA0319 (KIAA0319)
- HSPG2 (heparan sulfate proteoglycan 2)
- ANKRA2 (ankyrin repeat family A member 2)
- PMPCA (peptidase, mitochondrial processing subunit alpha)
- GTF2H2B (general transcription factor IIH subunit 2B (pseudogene))
- PHKB (phosphorylase kinase regulatory subunit beta)
- CLU (clusterin)
- ADCYAP1 (adenylate cyclase activating polypeptide 1)
- HNF4G (hepatocyte nuclear factor 4 gamma)
- DNAH6 (dynein axonemal heavy chain 6)
- ITCH (itchy E3 ubiquitin protein ligase)
- ENPP1 (ectonucleotide pyrophosphatase/phosphodiesterase 1)
- RNF34 (ring finger protein 34)
- KIF18B (kinesin family member 18B)
- TLL2 (tolloid like 2)
- IL17RC (interleukin 17 receptor C)
- COPZ2 (coat protein complex I subunit zeta 2)
- PLPBP (pyridoxal phosphate binding protein)
- ITGB3 (integrin subunit beta 3)

Down-regulated or lower (110):
IKBKE, CANT1, FEZ1, FGFR2, CCNC, GAS8-AS1, ADRB3, KLHL26, NPM1, TSLIG2, STAT5B, CRK, COPS8, CHML, BRF1, BTBD3, IGHM, ARHGAP6, DDX19A, ANXA2P3, GABRA6, ABHD5, GTPBP4, TOR1AIP1, ACO2,
CD7, CNTNAP1, IGFBP3, BHMT2, CBLB, GATA3, PSMB10, EFCAB14, CDT1, PLAC4, CD163, GUK1, GABBR1, PRKACA, PLS1, HSPA1A, CENPE, RPL39L, NR5A1, BMP8B, ARID4A, CRISP3, ZSCAN18, FPR1, EID1,
CRY2, CYFIP1, DAXX, DNAJC9, ALDH4A1, IGSF3, CHD3, ARFGEF1, DRD3, FEM1B, BCAT1, QTGAL, ARMH3, CDKN1A, LPAR2, ERG28, BBS4, CAPNS1, TMEM242, GAPDH, CEP135, SLITRK2, GHITM, GATA2, RAB4A,
ARAP2, CCDC85B, ZSCAN2, SMARCC1, AP3S2, CHRNG, ARF1, STX4, EXOC7, GNAO1, NPR2, WSB1, HESX1, ADAM3A, DSP, ABHD2, HNRNPL, EPOR, ABCG1, BID, NT5DC2, TSPAN6, GM2A, PRR16, ICAM3,
CCDC81, DICER1, CDADC1, EPRS1, EPB41L1, ELK4, FGA, TBC1D31, HCG4B, DMP1
